PIK3CA knockdown 96h HCC515
Homo sapiens, Enrichr library L1000 Kinase and GPCR Perturbations

Set type: genes differentially expressed after knockdown, knockout, mutation or overexpression of the named gene
Resource: https://clue.io/

Up-regulated or higher (300):
AARSD1, ABCA2, ABCB11, ABHD18, ABLIM1, ADAM15, ADAM28, ADAMTS13, AGRP, AHI1, AIRE, AOPEP, APAF1, APBB3, ARAP1, ARFGEF2, ARHGDIA, ARSD, ASCL3, ASS1, ATP10A, ATP10B, AVIL, AVPR1B, C1orf21,
C6orf15, CACNA1B, CACNA2D1, CADM4, CANT1, CARF, CARS1, CASZ1, CBX2, CBX3, CCDC92, CCZ1B, CD59, CDK16, CEP152, CEP250, CFLAR, CHM, CHRNB2, CIDEA, CIITA, CITED1, CLCC1, CLCN2, CLCN5,
COX6B1, CRYBB2, CST6, CTAGE1, CTH, CTIF, CYLC1, CYP4F2, CYP51A1, DBH, DBP, DCUN1D4, DDHD2, DECR2, DEFB126, DHDDS, DHX29, DHX34, DIAPH2, DNAAF11, DUSP8, DYNC2I1, ECM2, EIF3K, EPCIP,
ERMAP, F10, FANCC, FAS, FBN1, FCHSD2, FDPS, FKTN, FLCN, FPGT, FRMD1, FRS2, FSTL4, FZD6, GABRG2, GADD45GIP1, GATA2, GATC, GDPD5, GK, GLP1R, GPC1, GPR37L1, GREB1L, GSTT1,
GTF3C4, HEMK1, HERC2P3, HEXA, HLA-DOA, HLA-DRB4, HMGCL, HMGCR, HMGCS1, HOXA10, HOXA4, HOXA5, HOXB9, HSD17B7, HUWE1, HYAL4, ICA1, IER3IP1, IFITM1, IL12RB1, IL16, IL6R, INSIG1, INTS7, IP6K2,
ITFG2, ITM2A, ITPK1, JRK, KANK2, KANSL3, KCNA4, KCNB2, KIR2DL2, KPLCE, KPTN, KRT33A, KRT33B, KRT75, LAMA2, LINC00339, LMTK1, LOC202181, LPIN1, LRRC37A3, LUZP2, LUZP4, LYN, MAGI2, MAP2K5,
MAP3K13, MATN4, MC5R, MCPH1, METTL16, MID1IP1, MLANA, MOCS3, MPC2, MRC2, MRPS11, MRTFA, MTNAP1, MVK, MYL4, MYO1B, MYO7A, NCKIPSD, NDUFA3, NDUFAB1, NELFA, NFX1, NME5, NPDC1, NPR2,
NRTN, NUP43, NXF2, OSBPL7, P3H4, PARD6B, PARVA, PCDHGA3, PCDHGC3, PCLAF, PCYT2, PDCD6, PEX6, PHF20, PIM2, PKP4, PLLP, PNPLA3, POU4F1, PRB4, PRICKLE3, PRRC2B, PRSS23, PRSS8, PRX,
PSG11, PSG2, PSG7, PTPN21, RAB2A, RAB6A, RABGAP1, RAD52, RARA, RASA3, RASA4, RBBP9, RBMS2, RC3H2, RCOR1, RFXAP, RGN, RHEB, RIOK2, RNF141, ROCK1, RPA1, RPGRIP1, RPL10, RPL12,
RPL23AP53, RPL3, RPL35, RPLP0, RPLP2, RPS10, RSL24D1, RSU1, RUNX1T1, RXRG, SBNO1, SCARB1, SCML2, SEC16A, SEC22A, SEC22B, SESN1, SETD4, SF3B1, SGCD, SHCBP1L, SHH, SIPA1L1, SIRT3, SIRT5,
SKI, SLC12A4, SMAD6, SNCG, SP2, SPACA9, SPAG11A, SPOCK2, SPOUT1, SPTBN5, SRSF5, STIP1, STXBP6, SUPT20H, TAPBP, TBC1D22B, TBL1Y, TBX4, TEDAR, TET3, TINAGL1, TMEM165, TNKS, TRGV5, TRIM25,
TRPV5, TSPAN32, TTC28, TUBB4A, TUBGCP2, TUFT1, TXNL1, TXNL4B, TYW2, UPF1, USP8, VPS37C, WARS2, YY2, ZBTB5, ZFY, ZIC1, ZMYND8, ZNF208, ZNF696, ZNF75D, ZNF770, ZNF862, ZNRF4, ZSCAN31

Down-regulated or lower (300):
AANAT, ABCB8, ABCB9, ABCF3, ACR, ADPGK, AIRIM, ANGEL2, AP3B2, AP4S1, ARHGAP6, ARHGDIG, ARL4C, ARL4D, ARSA, ASIP, BDKRB2, BMP8A, BRSK2, BST1, C2, CACNA1G, CAMTA1, CARD9, CAV3,
CBX8, CCDC7, CCDC85B, CCDC93, CCND1, CD226, CD300C, CD44, CD6, CDC27, CDCA3, CDH11, CDKN2D, CFAP46, CHRNB1, CKLF, CLEC4M, CNGB1, COG4, COX10, CRADD, CSF3, CT62, CTSE, DAD1,
DAO, DDR1-DT, DDX47, DHPS, DHX30, DMP1, DNAJA3, DNAJB6, DNAJC8, DRD2, DYNC1LI2, EEF1G, EFCC1, ELAC2, EMG1, EMSY, ERAP1, ERCC3, ESRRB, FBXO40, FBXO41, FBXO9, FEZ2, FGF18, FGFR1,
FHL3, FIRRM, FKBP4, FMO6P, FOLR3, FOXJ2, FOXL1, FXR2, GABRD, GCM1, GJA9, GLG1, GNPAT, GP5, GP9, GPN3, GPR35, GPR63, GRIK4, GSG1, H1-3, H2AC17, H2BC3, H3-4, H3C6,
HAB1, HEATR3, HECW1, HIF1A, HIPK1, HPCAL4, HTR7P1, IER3, IFI44, IFNA1, IGH, IKZF1, IL22, IL26, IL36A, IL7, IMMT, INPP5D, IQSEC3, IRAK4, IRGC, JAK2, JAK3, JUN, KCNJ4,
KCTD17, KDM7A, KRT19P2, KRT36, KRT76, LARGE1, LCK, LCOR, LDB2, LFNG, LHPP, LIMS3, LINC01558, LINC01565, LIPC, LMF2, LOC100294145, LOC100506469, LOC57399, LPCAT3, LRCH3, LRRC41, LRRC75B, MAP3K20, MAPK13,
MAPK4, MCAM, MED9, MFSD11, MLF2, MRNIP, MT1G, MT1X, MUL1, MUM1, MUTYH, MYO3A, MYO7B, N4BP2L1, NDOR1, NDUFAF5, NEUROD4, NFATC2IP, NME8, NOP16, NOTCH2NLA, NPPA, NRP1, NSD3, OPRD1,
OR11A1, OR1D2, OR7A10, PANK2, PAOX, PCDHB8, PCDHGA8, PDCD1LG2, PDE1C, PDHA2, PDIA6, PF4, PGK2, PHF1, PHLPP2, PIK3R4, PIWIL1, PLA2G3, PLA2G4A, PLEK, POLR3F, POU2F3, POU3F1, PPFIA4, PPP6R2,
PRKCG, PRL, PRPS1L1, PRPSAP2, PSD, PSMD13, PTPN18, PTPRD, PVT1, QPCTL, RBM6, RETREG2, RFX3, RHD, RIF1, RIT2, RLN2, RND3, RNF122, RNPEPL1, RRP15, SAC3D1, SAGE1, SAP130, SBF1,
SCN5A, SCNN1D, SEMA4C, SENP3, SH3TC2, SIX5, SLC13A1, SLC20A2, SLC24A2, SLC25A20, SLC28A1, SLC2A5, SLC33A1, SLC35A1, SLC6A12, SNAI1, SNTB2, SOX14, SOX2, SOX21, SPRED2, SRSF10, SSX5, STAMBPL1, STEAP3,
STK25, SUZ12, SYNM, SYT12, TACR1, TCEAL9, TCP10L3, TFEB, THAP1, THAP10, THAP4, THNSL1, TIGAR, TIMELESS, TLE5, TMCO1, TMEM121, TMEM223, TMF1, TP53TG1, TRAPPC3, TRAV8-3, TREH, TRIM10, TRIM23,
TRIM62, TRPC3, TRPV2, TUBAL3, UBE3C, UBN1, UNC50, UNKL, USB1, USP39, VCAN, WDR62, YIPF1, ZBP1, ZBTB39, ZC3H15, ZFP37, ZNF236, ZNF280D, ZNF318, ZNF365, ZNF682, ZNHIT2, ZP2, ZSWIM8
